# PON2

Organism: Homo sapiens
Source: Harmonizome dataset CM4AI KOLF21J CRISPRi Gene Perturbation Atlas
Set type: gene perturbation
Association: gene-gene perturbation associations by differential expression of gene A following perturbation of gene B
Measurement: gene expression by RNA-seq

paraoxonase 2. This gene encodes a member of the paraoxonase gene family, which includes three known members located adjacent to each other on the long arm of chromosome 7. The encoded protein is ubiquitously expressed in human tissues, membrane-bound, and may act as a cellular antioxidant, protecting cells from oxidative stress. Hydrolytic activity against acylhomoserine lactones, important bacterial quorum-sensing mediators, suggests the encoded protein may also play a role in defense responses to pathogenic bacteria. Mutations in this gene may be associated with vascular disease and a number of quantitative phenotypes related to diabetes. Alternatively spliced transcript variants encoding different isoforms have been described. [provided by RefSeq, Jul 2008] (NCBI Entrez Gene Database, 5445)

Increased expression (246):
SLC6A3, PDZD9, SLC25A41, CDKN2B, TMEM100, CSTL1, PDE7B, PAX7, LILRB5, GDNF, GABRA2, AZGP1, MYBPC3, SOX18, UCN, AKR7L, SLC46A2, ENTHD1, PLIN1, NANOS3, MAGEA4, PDIA2, PCDHB7, TM4SF1, CCL3L3,
GIMAP8, CA6, MPL, MYO16, MYO1G, ATG4A, SP6, RPEL1, GAD2, TMEM132C, SPAG8, ZNF804A, CRYGB, NAA11, MISP, SERF1B, GCKR, F7, ETNK2, RGPD3, TTLL2, KIF2B, SHH, TMEM121, NPIPA7,
PODN, ZACN, SPMIP10, NSG2, CLDN14, MGAM, PLN, TMPRSS4, MYPN, C15orf62, CLEC6A, SLC22A8, MROH5, CCDC198, CLXN, MPIG6B, CIMAP1A, LY6S, CIMIP7, TBC1D3I, ADAMTSL4-AS2, SPMIP3, MDFIC2, ACP7, LHFPL7,
MEIOSIN, CNTN6, CFAP52, TIMD4, FCGR2A, TNFRSF18, TEX101, IZUMO1, OR2A5, RGS9BP, USH1G, P2RY2, MS4A6E, NCBP2L, CSNK2A2IP, FCER2, SLC22A25, C7orf57, TSPO2, S100B, CCR9, C6orf118, FAM186A, SLC9A3, PDE1B,
MSX1, NR1I3, CCDC116, NIPAL4, APOB, CABP7, HRCT1, HS3ST6, SLC22A24, PHOSPHO1, RAB40AL, LRRK2, C20orf144, PLA2G4D, CHRFAM7A, ITGB7, OR4D2, CALML6, IER5L, DES, TMIGD3, APOD, RGCC, EBF2, FAM177B,
LAIR2, NPHS2, TDRD10, ADAM2, C22orf42, C2CD4B, FAM163A, CXCR5, HSD17B13, LYL1, CST7, ZNF441, OXGR1, CH25H, LRRC46, IL17REL, SUN3, HRG, C10orf90, CNGB1, KCNA7, IFNE, CXorf58, ADAM20, DNAH1,
AOC1, TM4SF20, ZC3H11B, EOMES, MRGPRX3, C22orf31, HIGD1C, TEX28, LY6G6C, PTCH2, PLA2G2A, INSL5, DMRTC1, TG, ANKRD53, DMRT1, RHOJ, TMEM31, RNF222, CYP2C19, TMPPE, LRRC74B, MYADML2, PTCRA, TRPM5,
APOL6, ANKRD37, KMO, STK32A, SIRT2, LINGO2, TM7SF2, H3C8, DPCD, SRGAP2C, ALOXE3, ZNF672, OLA1, G0S2, NIBAN3, PARVG, EPSTI1, SMC1B, ESR1, CRYBA1, EYA3, PAXBP1, TALDO1, DHRS7B, HMCES,
POLR1D, CATSPERE, CEBPB, SACS, EIF5B, RAB13, NRG1, SIAH3, ACOT1, ZSWIM7, MORN3, PSD3, USP31, MNS1, TMPRSS15, MID2, LRRC3, RUNX3, EGFL6, PHACTR2, TMEM186, GATAD2B, BLZF1, EMP1, PET100,
INPP5K, MTMR9, PLAAT1, SEC24D, NUP214, MCRS1, APBB2, RBM39, GLB1L3, SELENOM, DNAH2, HMGN2, ARHGEF12, CAPN5, YBX3, PEX11A, CIAO2B, DMKN, KCND2, TIMM21, PAK5

Decreased expression (129):
- RASA4B (RAS p21 protein activator 4B)
- SVOP (SV2 related protein)
- FBXL22 (F-box and leucine rich repeat protein 22)
- SSC5D (scavenger receptor cysteine rich family member with 5 domains)
- DGAT2L6 (diacylglycerol O-acyltransferase 2 like 6)
- LRRC55 (leucine rich repeat containing 55)
- B3GALT2 (beta-1,3-galactosyltransferase 2)
- LRRIQ4 (leucine rich repeats and IQ motif containing 4)
- OPRK1 (opioid receptor kappa 1)
- HEPHL1 (hephaestin like 1)
- DEFB134 (defensin beta 134)
- PODNL1 (podocan like 1)
- CFAP54 (cilia and flagella associated protein 54)
- IFI27 (interferon alpha inducible protein 27)
- ISLR2 (immunoglobulin superfamily containing leucine rich repeat 2)
- ALAS2 (5'-aminolevulinate synthase 2)
- OR14A2 (olfactory receptor family 14 subfamily A member 2)
- CSPG4 (chondroitin sulfate proteoglycan 4)
- PON3 (paraoxonase 3)
- ACTL8 (actin like 8)
- CCDC177 (coiled-coil domain containing 177)
- GPAT3 (glycerol-3-phosphate acyltransferase 3)
- OPRM1 (opioid receptor mu 1)
- EXD1 (exonuclease 3'-5' domain containing 1)
- SCN4B (sodium voltage-gated channel beta subunit 4)
- PCP4L1 (Purkinje cell protein 4 like 1)
- CSDC2 (cold shock domain containing C2)
- PLCD4 (phospholipase C delta 4)
- DAPL1 (death associated protein like 1)
- HCRTR1 (hypocretin receptor 1)
- FGF23 (fibroblast growth factor 23)
- TMPRSS5 (transmembrane serine protease 5)
- ZNF582 (zinc finger protein 582)
- PLAC8 (placenta associated 8)
- RPS21-DT (RPS21 divergent transcript)
- GPR61 (G protein-coupled receptor 61)
- C1orf202 (chromosome 1 open reading frame 202)
- PPP1R3D (protein phosphatase 1 regulatory subunit 3D)
- CHPF2 (chondroitin polymerizing factor 2)
- ABCB9 (ATP binding cassette subfamily B member 9)
- KLHL21 (kelch like family member 21)
- IGFBP2 (insulin like growth factor binding protein 2)
- PLAAT5 (phospholipase A and acyltransferase 5)
- RGS14 (regulator of G protein signaling 14)
- ABCA12 (ATP binding cassette subfamily A member 12)
- PELI3 (pellino E3 ubiquitin protein ligase family member 3)
- MYRF (myelin regulatory factor)
- PKLR (pyruvate kinase L/R)
- CD200R1L (CD200 receptor 1 like)
- ASB18 (ankyrin repeat and SOCS box containing 18)
- SCX (scleraxis bHLH transcription factor)
- SKP2 (S-phase kinase associated protein 2)
- ZFAND1 (zinc finger AN1-type containing 1)
- GPX1 (glutathione peroxidase 1)
- SH3GL3 (SH3 domain containing GRB2 like 3, endophilin A3)
- FXR1 (FMR1 autosomal homolog 1)
- H2AC21 (H2A clustered histone 21)
- ACTN1 (actinin alpha 1)
- L3MBTL3 (L3MBTL histone methyl-lysine binding protein 3)
- ZNF224 (zinc finger protein 224)
- STX19 (syntaxin 19)
- MAML1 (mastermind like transcriptional coactivator 1)
- PPP4R2 (protein phosphatase 4 regulatory subunit 2)
- KLHDC9 (kelch domain containing 9)
- TMEM169 (transmembrane protein 169)
- KLHL26 (kelch like family member 26)
- MCUB (mitochondrial calcium uniporter dominant negative subunit beta)
- TSG101 (tumor susceptibility 101)
- SPATA1 (spermatogenesis associated 1)
- DPY19L4 (dpy-19 like 4)
- SNAI1 (snail family transcriptional repressor 1)
- NT5E (5'-nucleotidase ecto)
- HIGD1B (HIG1 hypoxia inducible domain family member 1B)
- SLC5A4 (solute carrier family 5 member 4)
- HECTD4 (HECT domain E3 ubiquitin protein ligase 4)
- SLC26A3 (solute carrier family 26 member 3)
- NR1D1 (nuclear receptor subfamily 1 group D member 1)
- ZSCAN31 (zinc finger and SCAN domain containing 31)
- PCDH19 (protocadherin 19)
- KDM1B (lysine demethylase 1B)
- H2BC10 (H2B clustered histone 10)
- BGLAP (bone gamma-carboxyglutamate protein)
- SNRPA (small nuclear ribonucleoprotein polypeptide A)
- PDCD11 (programmed cell death 11)
- ZFP3 (ZFP3 zinc finger protein)
- MRPL28 (mitochondrial ribosomal protein L28)
- GRAMD2B (GRAM domain containing 2B)
- THOC1 (THO complex subunit 1)
- KAT14 (lysine acetyltransferase 14)
- ZFAND4 (zinc finger AN1-type containing 4)
- RAE1 (ribonucleic acid export 1)
- RGL1 (ral guanine nucleotide dissociation stimulator like 1)
- POLR2J (RNA polymerase II subunit J)
- GOLGA1 (golgin A1)
- GALK1 (galactokinase 1)
- NDUFAF5 (NADH:ubiquinone oxidoreductase complex assembly factor 5)
- ASH2L (ASH2 like, histone lysine methyltransferase complex subunit)
- ZMAT4 (zinc finger matrin-type 4)
- SLC16A12 (solute carrier family 16 member 12)
- PRKACB (protein kinase cAMP-activated catalytic subunit beta)
- IL12RB2 (interleukin 12 receptor subunit beta 2)
- HAPSTR1 (HUWE1 associated protein modifying stress responses)
- C18orf32 (chromosome 18 open reading frame 32)
- EMX1 (empty spiracles homeobox 1)
- CEP120 (centrosomal protein 120)
- SYTL2 (synaptotagmin like 2)
- ZFP36L1 (ZFP36 like 1 zinc finger CCCH-type)
- TMEM97 (transmembrane protein 97)
- MATCAP1 (microtubule associated tyrosine carboxypeptidase 1)
- GRIA1 (glutamate ionotropic receptor AMPA type subunit 1)
- VEPH1 (ventricular zone expressed PH domain containing 1)
- RPAP2 (RNA polymerase II associated protein 2)
- GSTCD (glutathione S-transferase C-terminal domain containing)
- SRD5A1 (steroid 5 alpha-reductase 1)
- FAM86B1 (family with sequence similarity 86 member B1 (gene/pseudogene))
- CLNS1A (chloride nucleotide-sensitive channel 1A)
- LIMK1 (LIM domain kinase 1)
- DHX40 (DEAH-box helicase 40)
- BRSK1 (BR serine/threonine kinase 1)
- NUDC (nuclear distribution C, dynein complex regulator)
- ZNF417 (zinc finger protein 417)
- TNPO1 (transportin 1)
- WDTC1 (WD and tetratricopeptide repeats 1)
- KCTD1 (potassium channel tetramerization domain containing 1)
- ANKAR (ankyrin and armadillo repeat containing)
- CDK14 (cyclin dependent kinase 14)
- MCMBP (minichromosome maintenance complex binding protein)
- VAMP5 (vesicle associated membrane protein 5)
- PIGP (phosphatidylinositol glycan anchor biosynthesis class P)
